# MAPK13 knockdown 96h A375

Organism: Homo sapiens
Source: Enrichr library L1000 Kinase and GPCR Perturbations
Set type: genes differentially expressed after knockdown, knockout, mutation or overexpression of the named gene
Resource: https://clue.io/

Up-regulated or higher (300):
ABCA5, ACKR2, ACOT11, ADAMTS6, ADCYAP1R1, ADORA3, AGAP2, AGK, AMPD2, ANKMY1, ANP32CP, APBA3, ARL3, ARMH3, ARPIN, ARSD, ASIP, ASMTL-AS1, ATP4A, ATP4B, ATP5PO, ATPAF2, AVPR1A, AVPR2, BAIAP2L2,
BAIAP3, BBS9, BEAN1, BRSK2, BTK, BTN2A3P, BTRC, C5AR2, CACNA1G, CANT1, CARD10, CASS4, CCDC134, CCDC30, CCDC40, CCDC57, CCDC87, CCT8L2, CCZ1, CD101, CDK5R1, CDKL3, CFAP298, CHD5, CHRNA4,
CLDN14, CLUL1, CNGB1, CPLANE2, CRACDL, CRHR1, CSF2RA, CTIF, CYP2D6, DDX27, DFFB, DIAPH2-AS1, DKFZP434C153, DLGAP2, DLX4, DNAH2, DOC2A, DOCK9, EFNB1, ELOVL6, EMX1, EPCAM, EPHA3, EPHB1, ERC2-IT1,
EXOC7, F2RL3, FAM182A, FARSA, FBXW10B, FETUB, FGF22, FGFR4, FGR, FLJ13224, FN3K, FRMD4A, FSCN2, GABRA2, GCNT4, GH2, GNAO1, GP5, GPR107, GPR162, GPR45, GRIK2, GRIP1, GRM7, H2AC4,
H2BC11, HAGH, HECW1, HESX1, HHIPL2, HIBCH, HIF3A, HIKESHI, HNF1A, HOXA3, HOXB8, HPS1, HUNK, IBA57, IDS, IFT54, IGHA1, IGSF9B, IL23A, INE1, KCND3, KCNG1, KCNH1, KCNJ14, KCNJ4,
KCNJ5, KCTD5, KDM8, KIF25-AS1, KLF17P1, KLF8, KLHL1, KLHL29, KLHL35, KLK15, KMT2D, KRT84, L3MBTL1, LARGE1, LCAT, LCOR, LLPH, LMAN1L, LOC100287483, LOC100294145, LOC220077, LOC440792, LOC729164, LPAR2, LTB,
LY6G6E, MAGEL2, MAGIX, MAML3, MAP1A, MAP2K5, MAPK11, MAPK4, MAPK8IP3, MED12, MED27, MEF2D, MGAT3, MINDY2, MMP17, MROH7, MSI1, MTOR, MYCNOS, MYL10, MYO15A, MYT1, NBR2, NCLN, NOCT,
NOVA2, NPHP4, NPPA, NPY4R, NR6A1, NXPH3, OMP, ONECUT1, OPRL1, OR2B2, OR2H1, OR7E19P, P2RX3, P4HTM, PAOX, PARP11, PAX3, PAX7, PAX8, PCCA, PCDH11X, PCDHA2, PCDHA5, PCDHGA1, PCGF1,
PELO, PHAF1, PHF3, PIDD1, PIK3C2G, PLAAT2, PLEKHG6, PMAIP1, PMS2P4, POFUT2, PPCDC, PPIA, PRDM5, PRICKLE3, PRKAG2, PRLR, PRX, PSEN2, PSG11, PSPN, PTPRR, QTGAL, RAB40A, RAP1GAP, RASGRF1,
RBPJL, RECQL5, RFX3, RGP1, RGR, RGS11, RNF17, RNF185, RNF40, RNGTT, ROBO3, RPL27, RPL32, RRP12, RXFP3, S100A5, SARDH, SEC14L5, SEC24D, SEMA3D, SEMA6B, SEMA7A, SIGLEC8, SIX5, SLC12A4,
SLC16A8, SLC22A17, SLC28A1, SLC2A4, SMPDL3B, SNED1, SOCS1, SPATA6L, SPIDR, SPP1, SSBP2, STAP2, STEEP1, SYT12, SYT5, TAAR5, TBX6, TBXA2R, TCEAL4, TCL6, TCP10L, TEDAR, TEKT2, TEX13B, TMEM238L,
TMPRSS15, TMSB4Y, TNFRSF1B, TNKS, TREH, TRHR, TRPC2, TTPA, UBE2W, UCN, UCP1, UGGT2, VENTXP1, VN1R1, WDR7, ZFHX2, ZNF137P, ZNF264, ZNF304, ZNF444, ZNF500, ZNF688, ZNF701, ZNF787, ZNF79

Down-regulated or lower (300):
GPN3, CIAPIN1, IL2, ZNF41, SNTB2, CLTB, MIA3, SDHB, FABP4, DZIP1, RPSA, DNAJC16, ASIC2, LMX1B, IHH, CNOT9, PPP2R1B, PKMYT1, DLAT, CCDC85C, LGALS4, HGH1, MYH15, LRIT1, CDK4,
RNASEL, FAM171A1, ZNHIT2, CDC25A, WNT8B, MSN, SLC39A8, GLRA1, POU3F1, CTRL, MAGEA11, SLC26A6, PSMC3IP, SH3BP1, CDC23, URB2, ABCD2, RFWD3, CYTH1, PISD, RPL3L, FSCN3, PADI3, CCDC82, MLF2,
PAPOLB, PIGC, DIO3, OR10C1, RBBP9, ADRM1, GIPR, PAK2, MUTYH, SORD, LCMT2, ZBTB14, FSHR, ARFRP1, SPR, IFT122, ATF2, RRM2, TUBGCP5, SYDE1, CEBPB, NDUFA13, DNM2, ARHGAP1, PYCR3,
CEP97, PDK1, EGFR, LHCGR, YTHDC2, MYOZ3, BRWD1, EIF4EBP1, ANKRD26, IP6K1, MLLT10, JAK1, RPS6, CACNG1, USP24, RPS28, ANGPT4, ATAD3A, SLC7A5, NRG2, ECH1, SPON2, TUBG1, KIR3DX1, NCBP1,
PPP2R5A, KCNA3, KRT23, IDI1, LIMD1, MTNAP1, GUCA1B, STRADA, HEXA-AS1, FAM120A, IL3, LOC730227, SIM1, CBR1, PLAGL2, NAA11, ABCD4, KRT35, NRF1, PPP1R3A, NRP1, CCDC33, DGCR11, ABHD5, SSX5,
AARS1, MT1X, ATG9A, APAF1, ASAP1-IT1, UBE2D4, USP21, KMT5A, RPS27A, TOMM22, ACVR1B, CSTF2, RGL2, ARHGEF17, UCP3, TGOLN2, ZCWPW1, MPPE1, ELK4, TRIM14, GSG1, PPP2R2D, FAM3A, RUNX2, APBB1,
AGO4, MAP3K10, PLEKHA5, F2RL2, A2M, KIT, ASTN2, GTF2A2, SSX2IP, FOXD2, CCNB1, B4GALT2, SPANXC, DNM1L, SSX3, SLC6A2, RPS15A, DNAJC11, RPLP0, PGM5, RANBP1, LOC100128640, ZNF202, SNX6, CARHSP1,
TBL3, ARID3A, TMCO1, TMED10, EEF1A2, PHB2, MCHR1, MT2A, FLJ11710, PICALM, GABRR1, CUL2, YY2, CCNT2, MIR600HG, TUBA3D, CCDC85B, CRYBB2P1, TUB, FAM110D, CDC25C, HEXA, STIM1, RFTN1, PADI4,
TM4SF1, TADA3, NFRKB, KDELR2, TMEM74B, MYL12B, HDAC6, FOXN1, NUDT7, CHRNE, JPT2, CAPN2, ENSA, TJP1, HOXD9, GLRX5, HNRNPA3P1, RB1, NR2C1, GNAQ, NR0B1, SLC22A6, ARK2N, CAT, CRY2,
SOX14, THOC1, ANKRD2, C11orf68, NR2F6, LAMA1, IGH, FKBP4, MVK, RNF2, KRTAP5-9, LGALS1, BTG4, WBP11, SZRD1, MTNR1B, MYCBP, PACC1, CALML3, ZDHHC6, MAPK8, UNC5C, ADPRM, IL4, EGLN2,
CLASP2, DCC, SLC39A9, LINC01587, CHAT, SEMA6C, CALML4, UBE4B, CSNK1G3, NAGK, CRABP2, CLPS, THOC5, CDK2, RTN3, RBM19, SCARB1, HTR6, PTPRJ, ETV3, TARBP2, RND3, DARS2, NF2, ARHGDIB,
RBMS2, CBL, ZNF221, DUS2, PRKAR2A, MFAP3, MRPL20, PREPL, CYP20A1, GLUD2, PCSK7, STAMBPL1, CUL3, AGFG1, H2AX, VAMP3, HMCES, VRK2, C11orf24, PUF60, PRKN, CCDC88C, GLE1, RNPS1, CRABP1
